Organism: Homo sapiens
Source: Harmonizome dataset Carcinogenome Chemical Perturbation Carcinogenicity Signatures
Set type: small molecule perturbation
Association: gene-small molecule perturbation associations by differential expression of gene following small molecule perturbation
Measurement: gene expression by L1000 assay

Increased expression (29):
JADE2, ABCC5, MYLK, NOTCH1, GATA3, SNAP25, NUDT9, KDM5A, CXCL2, HDGFL3, PCDHB11, P4HTM, CEBPZ, ZBTB38, ZNF862, AQP2, CTSL, CGGBP1, CYREN, NUP205, EZH2, UMOD, SMG8, GSK3B, TIMM17B,
ADAM10, CDKN3, CCNE2, CYCS

Decreased expression (39):
- MAPK13 (mitogen-activated protein kinase 13)
- C2CD5 (C2 calcium dependent domain containing 5)
- POLR2I (RNA polymerase II subunit I)
- TARBP1 (tRNA guanosine 2 -O-methyltransferase TARBP1)
- ZNF586 (zinc finger protein 586)
- CHMP4B (charged multivesicular body protein 4B)
- FGFR4 (fibroblast growth factor receptor 4)
- OXA1L (OXA1L mitochondrial inner membrane insertase)
- ADI1 (acireductone dioxygenase 1)
- PEG10 (paternally expressed 10)
- WASHC4 (WASH complex subunit 4)
- TM9SF2 (transmembrane 9 superfamily member 2)
- PDZD2 (PDZ domain containing 2)
- PCNA (proliferating cell nuclear antigen)
- RYR1 (ryanodine receptor 1)
- ETNK1 (ethanolamine kinase 1)
- SLC35F2 (solute carrier family 35 member F2)
- EXT1 (exostosin glycosyltransferase 1)
- AURKB (aurora kinase B)
- MACF1 (microtubule actin crosslinking factor 1)
- TBCB (tubulin folding cofactor B)
- MAP4K4 (mitogen-activated protein kinase kinase kinase kinase 4)
- ZNF551 (zinc finger protein 551)
- NT5C (5', 3'-nucleotidase, cytosolic)
- TPM2 (tropomyosin 2)
- CAPNS1 (calpain small subunit 1)
- VDAC1 (voltage dependent anion channel 1)
- CYP39A1 (cytochrome P450 family 39 subfamily A member 1)
- MIMS2 (mitochondrial inner membrane structural 2)
- PSENEN (presenilin enhancer, gamma-secretase subunit)
- PPP2R3B (protein phosphatase 2 regulatory subunit B''beta)
- MAG (myelin associated glycoprotein)
- ACVR2A (activin A receptor type 2A)
- ZNF146 (zinc finger protein 146)
- SDHAF1 (succinate dehydrogenase complex assembly factor 1)
- OTUB2 (OTU deubiquitinase, ubiquitin aldehyde binding 2)
- ARHGAP5 (Rho GTPase activating protein 5)
- ZFYVE16 (zinc finger FYVE-type containing 16)
- OPA3 (outer mitochondrial membrane lipid metabolism regulator OPA3)

Set: CRCGN011_HEPG2_24H:G19
quinapril 21.47 um perturbation at 24 h in HEPG2 (Carcinogenome)
